Organism: Homo sapiens
Source: Enrichr library RNAseq Automatic GEO Signatures Human
Set type: genes differentially expressed between conditions of a GEO RNA-seq study

Up-regulated or higher (250):
BNIPL, TMC2, TAC4, XPOTP1, CXCR2, HIBCH, TNPO1P2, TMEM237, DNASE2B, AC092155.1, MTND4P20, ZHX1, AADACL2, ZNF714, ARHGEF19, KCNJ5-AS1, DENND4C, FGF12, FTLP10, MTCL1, A2ML1, ACVR1B, TMEM65, VWA2, PSMG4,
FAM117B, TMEM17, LGALSL, DGCR5, CORIN, PRICKLE4, MAP3K1, PITX2, AMBN, NDRG4, SOX14, SPAG16, ARHGEF26, DBP, BARD1, ZC2HC1A, ZNF519, TGM7, SLC6A4, KRT31, KRT76, TPTEP1, DLX4, NRG4, LHFPL5,
CACNA2D3, TMPRSS11BNL, TGM5, ZNF273, MPP7, GOLGA6L9, CSTPP1, AC007875.2, ZNF891, ALS2CL, IL20RB, CTD-2290C23.1, KRT222, OGFRL1, RPL5P14, ARHGAP24, TOP6BL, CTNNBIP1, KCNJ5, FHDC1, EVPL, NSG1, RELCH, KLF8, KRT16P2,
LRP4, PIGN, BLNK, TMEM64, DLX3, SEMA3F, ZNF839, LGALS9C, CSRP2, UOX, L3MBTL4, BBOX1, RPS3AP34, POU5F2, SLC27A6, DEGS1, TCAIM, KRT3, CDHR1, TYRP1, TP53AIP1, VWC2L, ANKFN1, ARF6, PTGR1,
GOLGA2P7, PMEL, STH, POLR1D, SERTAD4, ADRB2, MAGI1, ACP3, ST6GAL2, TSGA10, LPAR6, PDCD4, ECHDC2, TGM6, ARL4A, RGPD2, PSG1, TFAP2B, ARHGEF28, APLF, TIAM1, NPR3, RP11-8L18.2, CLIP4, SERPINB11,
CUX1, LYPD3, RP11-111F5.5, GPCPD1, ZNF667, ALDH3A2, CAPNS2, MLANA, GLCE, CSPG4P12, GAB1, PDE6A, TCEANC2, CYP2C9, AHNAK, ATG16L2, GYS2, ID4, ROBO2, TEF, VAV3, FOXN1, INSYN1, ERC2, CD24,
AFF1, TMPRSS11B, DUOXA1, IP6K2, SDR42E1, GRHL2, BP-21201H5.1, SIAH3, KRT2, CRABP2, CNTNAP3P1, GUCY2C, ZNF300P1, PLA2G4F, RP11-433C9.3, GSTT1, NOTCH2NLA, KCNK10, ZNF571, PLEKHD1, INSYN2A, RTL10, RBM20, NAGK, SLC9A3,
MAMDC2, LUZP2, BCL11A, DUOX1, FGFR2, HACE1, SPATA6L, PAQR7, WNT5A, POU2F3, GSTO2, PER3, KRT35, CNTNAP3P5, HOOK2, STOX2, CYP4F12, CSPG4P10, WNK4, THEM5, AC006461.2, SH3GL3, EXPH5, MEIS2, SYT17,
ALK, DCT, AC125232.1, ISOC1, CRACDL, STK39, FBXO42, LPIN3, ALOX12, NOL8P1, KRT24, CNTNAP3B, PHYHIP, ABCA5, TENM4, GRAMD1C, CA1, ICA1L, DLG2, ZNHIT3, TRPM1, TMEM168, ZNF283, HCG22, ENDOU,
ANKRD6, RORA, TMEM154, PDZD2, FAM153CP, UNC13B, PRLR, ANKRD35, EHBP1, ATP10B, CYP3A5, RPS6KA5, RAB7B, BMP7, UBE2Q2P2, STXBP5, GPRIN2, ZFYVE21, PACRG, AHCYL2, STRC, MEGF9, HECW2, TRPV6, TINCR

Down-regulated or lower (250):
COL4A2, TEAD2, COL5A1, IFI30, HOMER3, RRBP1, FN1, COTL1, SAMHD1, THBS1, SEMA3C, SPINDOC, SEL1L3, RAD23A, VCAN, TMEM26, MFAP2, OR2I1, KIAA0930, LAPTM5, ADAM12, AGRN, C1QB, CFB, GBP5,
TBC1D9, MYH4, COL27A1, FKBP10, VOPP1, PLOD3, PTGS1, CD276, MMP3, STK10, PMEPA1, ACSL4, TMSB4X, NFKB2, FAP, CTSK, ITGB6, PPEF2, SRM, WARS1, SGIP1, TNFAIP3, CDK14, CXCL9, PXDN,
MLXIP, IGHG1, C3, COL1A1, NT5E, IFITM1, TRIB1, SERPINE1, MMP2, APMAP, RAB11FIP5, PGAP6, PLXNA1, FTL, PSMB10, ANGPTL2, LPCAT1, PNKD, PIK3R3, MLEC, FSTL3, TNFRSF12A, COL5A2, GLIS3, GNS,
BAG2, ADAR, GYG1, HTRA1, CCR1, PLOD1, SLC36A1, C3AR1, STAT1, ARPC1B, F8A1, SYNDIG1, HLA-DMA, ACTN1, TMEM184B, MDK, GALNT2, C11orf24, BATF2, EFHD2, EHD1, CFL1, LY6E, CTSA, VPS13C,
NLRC5, CERS2, IFNAR2, FCGR2A, MMP14, CDH3, EHD4, KIRREL1, MSN, ADAMTS2, C1QC, NID1, LGALS3BP, JAK3, IL32, HLA-DRB1, CD163, THBS2, GLIS2, ECE1, CPT1A, THY1, C2, IFITM3, FTH1,
HLA-F, ABCD1, COL1A2, MICAL2, CD63, HLA-B, ICAM1, PML, COL3A1, RELT, MAPKAPK2, CXCL10, HOXB3, FMNL3, IFI44L, PXN, CCL8, COL6A3, GOLM1, ADAM8, CEBPB, COL4A1, RFX5, PIGT, PLAU,
MYH9, FSCN1, TNC, LCP2, TEAD4, GNA12, VTA1P1, C1S, LILRB2, BCAM, ITGA1, COL6A1, TGM2, TGFBI, DNMT1, NRP2, MSRB1, ITGAX, SPHK1, CHST2, MRC1, SLFN11, SLC38A12, CTSZ, NUAK1,
LTBP1, TYMP, VCL, NFKBIE, STRIP2, TRAM2, IGKJ5, FCGR3A, APP, ITGA3, CXCL13, SLC9A1, PDPN, MAZ, UBALD2, TRIO, CTSL, RHOBTB3, WNT7A, USB1, CDH11, ABL2, FCER1G, EMILIN2, GBA1,
CCN2, VMP1, CD74, EPSTI1, CDC42EP3, OAS2, TAP1, CCDC88A, ZYX, DZIP1, MYO9B, HLA-DRA, FLNA, COL6A2, ALDH1L2, HLA-C, SLC39A7, MMP1, CDC25B, ZNF469, GFPT2, MMP13, RELB, SERPINH1, NID2,
IFI6, HLA-A, NCF2, ITGA5, ISLR, IRF1, CHST11, ACLY, HELZ2, PAM, GBP1, AEBP1, TIMP1, SLC15A3, FAM50A, LGALS1, LAMB1, GREM1, FNDC3B, IRAK1, LITAF, PLEK, SRGN, COLGALT1, TTYH3

Gene set: Circular Rnas Oral Squamous GSE131182 1
Study: GSE131182
